# propidium iodide-6104

Organism: Homo sapiens
Source: Enrichr library Old CMAP
Set type: genes differentially expressed after treatment with a drug or compound
Resource: http://www.broadinstitute.org/cmap/

Up-regulated or higher (100):
TBC1D19, TYRP1, CADM4, IFIH1, CSN2, FEZ2, NGDN, CYB5A, ARMCX4, ABCB9, BLVRA, GBP2, SLC6A3, PEX3, RNF122, GNG13, CCDC57, SPTA1, P2RX1, CLUL1, DGCR2, PGAM2, DNAH7, P2RX7, BMP1,
FFAR2, KIAA0485, RBFOX1, ELOVL5, CHRNG, ITM2C, DAAM2, MCTP2, CPSF1, NDRG2, TGM2, NR6A1, TCF3, LRRC2, MYL11, ZNF440, SLC5A3, NF1, KAZALD1, RAPGEF5, DIAPH2-AS1, C2orf72, FCMR, GUCY2D, EFNB3,
ITPR1, GLDC, BAZ2A, SH3BP2, TTPA, C10orf95, DSC3, SPEG, SLAMF8, CCDC134, PCDH11Y, IHH, KCNH2, GYG2, CAMK1, PBX2, AQP3, RETREG1, OTOR, TREM2, CELP, PTPN1, C19orf73, RPL35A, CLIP1,
MUC3B, TTLL4, IFNA16, HTR1F, DNAI4, MRPS18C, ADGRB1, LOC286434, TBXA2R, CXCR2, SLC45A2, SAFB, MAOB, SCN11A, A4GNT, MAP3K1, AFDN, NPY2R, MEF2D, SIPA1, SVEP1, LY9, LAMP1, PAX9, CRYBG2

Down-regulated or lower (100):
- GRPR (gastrin releasing peptide receptor)
- SLC34A2 (solute carrier family 34 member 2)
- TMEM212 (transmembrane protein 212)
- TSC22D4 (TSC22 domain family member 4)
- SMARCD3 (SWI/SNF related BAF chromatin remodeling complex subunit D3)
- CPA4 (carboxypeptidase A4)
- RIN2 (Ras and Rab interactor 2)
- PGPEP1 (pyroglutamyl-peptidase I)
- PDE6C (phosphodiesterase 6C)
- DNMT3A (DNA methyltransferase 3 alpha)
- LZTS3 (leucine zipper tumor suppressor family member 3)
- ZNF574 (zinc finger protein 574)
- MANBA (mannosidase beta)
- BMP10 (bone morphogenetic protein 10)
- XYLT2 (xylosyltransferase 2)
- DRD1 (dopamine receptor D1)
- LMBR1L (limb development membrane protein 1 like)
- USB1 (U6 snRNA biogenesis phosphodiesterase 1)
- XK (X-linked Kx blood group antigen, Kell and VPS13A binding protein)
- ODAD2 (outer dynein arm docking complex subunit 2)
- PLEKHA2 (pleckstrin homology domain containing A2)
- GMPR (guanosine monophosphate reductase)
- ACADS (acyl-CoA dehydrogenase short chain)
- PRPH (peripherin)
- GPRIN2 (G protein regulated inducer of neurite outgrowth 2)
- VPS9D1 (VPS9 domain containing 1)
- TMA16 (translation machinery associated 16 homolog)
- RNF208 (ring finger protein 208)
- UNC119 (unc-119 lipid binding chaperone)
- TRMT9B (tRNA methyltransferase 9B (putative))
- AMPD3 (adenosine monophosphate deaminase 3)
- STX1A (syntaxin 1A)
- APOD (apolipoprotein D)
- SEMA4D (semaphorin 4D)
- HSPB6 (heat shock protein family B (small) member 6)
- ROM1 (retinal outer segment membrane protein 1)
- CRY2 (cryptochrome circadian regulator 2)
- PLEKHM2 (pleckstrin homology and RUN domain containing M2)
- ZNF205 (zinc finger protein 205)
- SETD1A (SET domain containing 1A, histone lysine methyltransferase)
- CFAP69 (cilia and flagella associated protein 69)
- CHRM3 (cholinergic receptor muscarinic 3)
- MADCAM1 (mucosal vascular addressin cell adhesion molecule 1)
- XYLT1 (xylosyltransferase 1)
- SIX1 (SIX homeobox 1)
- BTBD2 (BTB domain containing 2)
- CRIP1 (cysteine rich protein 1)
- BCORL1 (BCL6 corepressor like 1)
- RAB40C (RAB40C, member RAS oncogene family)
- H2BC11 (H2B clustered histone 11)
- FLJ11710
- IRAK4 (interleukin 1 receptor associated kinase 4)
- ELSPBP1 (epididymal sperm binding protein 1)
- OSGIN1 (oxidative stress induced growth inhibitor 1)
- KCNA6 (potassium voltage-gated channel subfamily A member 6)
- LOC100293559
- ARHGEF1 (Rho guanine nucleotide exchange factor 1)
- QSER1 (glutamine and serine rich 1)
- ADGRG2 (adhesion G protein-coupled receptor G2)
- UBTD1 (ubiquitin domain containing 1)
- PDK4 (pyruvate dehydrogenase kinase 4)
- MCOLN1 (mucolipin TRP cation channel 1)
- RCBTB2 (RCC1 and BTB domain containing protein 2)
- FGD1 (FYVE, RhoGEF and PH domain containing 1)
- IL4R (interleukin 4 receptor)
- IFT54 (intraflagellar transport 54)
- ERCC4 (ERCC excision repair 4, endonuclease catalytic subunit)
- RASSF8 (Ras association domain family member 8)
- TMEM158 (transmembrane protein 158)
- PCOTH (prostate and testis expressed opposite C1QTNF9B and MIPEP)
- MBNL3 (muscleblind like splicing regulator 3)
- H2BC4 (H2B clustered histone 4)
- PDE8B (phosphodiesterase 8B)
- KANSL1L (KAT8 regulatory NSL complex subunit 1 like)
- NECAB2 (N-terminal EF-hand calcium binding protein 2)
- GPATCH3 (G-patch domain containing 3)
- AMPH (amphiphysin)
- CISH (cytokine inducible SH2 containing protein)
- HERC3 (HECT and RLD domain containing E3 ubiquitin protein ligase 3)
- CNKSR1 (connector enhancer of kinase suppressor of Ras 1)
- TNRC6B (trinucleotide repeat containing adaptor 6B)
- SGCG (sarcoglycan gamma)
- GRAMD1C (GRAM domain containing 1C)
- SERPINA5 (serpin family A member 5)
- LOXL3 (lysyl oxidase like 3)
- PTPRCAP (protein tyrosine phosphatase receptor type C associated protein)
- GPRC5D (G protein-coupled receptor class C group 5 member D)
- HAO2 (hydroxyacid oxidase 2)
- MCOLN3 (mucolipin TRP cation channel 3)
- EMSY (EMSY transcriptional repressor, BRCA2 interacting)
- PODXL2 (podocalyxin like 2)
- ERCC2 (ERCC excision repair 2, TFIIH core complex helicase subunit)
- CDKL3 (cyclin dependent kinase like 3)
- DENND2B (DENN domain containing 2B)
- SLPI (secretory leukocyte peptidase inhibitor)
- MYOZ3 (myozenin 3)
- ARMCX2 (armadillo repeat containing X-linked 2)
- NEUROD1 (neuronal differentiation 1)
- PDGFD (platelet derived growth factor D)
- TMEM8B (transmembrane protein 8B)
